Set: Adenosine
Species: Homo sapiens
Database: Enrichr library LINCS L1000 Chem Pert Consensus Sigs
Set type: genes differentially expressed after treatment with a drug or compound
Resource: https://maayanlab.cloud/sigcom-lincs/#/Download

Up-regulated or higher (244):
ABCC10, ACSL1, ACTA1, ADARB1, AGPAT1, AGR2, AKAP9, AKR1B1, AKT1, AMDHD2, ANK2, ANKRD27, ANKRD36, APOBEC3B, APOD, APOE, ASL, ASPH, ATP13A2, ATP2A2, ATP6V0E2, AZGP1, BASP1, C2, CALM3,
CAPN1, CAPNS1, CBX1, CCL19, CCN2, CCNB2, CCNE1, CD74, CELSR1, CELSR2, CENPE, CHMP6, CHST2, CIT, CKM, CMTM6, CNPY3, COL16A1, COL18A1, CPVL, CRISP3, CRISPLD2, CST3, CTSV, CXCL13,
CXCL9, CYFIP2, DAAM2, DDAH1, DEGS1, DENND4B, DHCR24, DHCR7, DNAJA3, DNAJC12, EFHD2, EHBP1L1, EHMT2, ELOVL5, EMILIN1, EPCAM, EPHX1, ESRP1, ESYT1, FADS2, FASN, FGL2, FUCA1, GALNT3, GBP1,
GHR, GNA11, GPD1L, GPI, GREB1, GSN, GSTM3, GZMA, GZMK, HLA-DPA1, HLA-DPB1, HLA-DQB1, HLTF, HMGCS1, HOOK2, IGF1, IGFBP4, IGFBP5, IGHMBP2, IMPA2, IRS2, ITGB5, ITPR3, KANK2, KAZN,
LAMA5, LAMB2, LAPTM4B, LBH, LCN2, LDOC1, LGR5, LIF, LOXL1, LRIG1, LRP8, LSS, LTBP3, LYZ, MACROD1, MAD1L1, MAP7, MCM3, MICU2, MLPH, MPRIP, MRPL12, MRPS2, MS4A6A, MSH6,
MSLN, MSRB2, MUC1, MYH9, MYLK, MYO10, MYO1F, NADK, NAV3, NAXD, NECAB3, NOTCH2, NPTX1, NPY1R, ODC1, OLFML3, P2RY13, P4HTM, PAEP, PAK1, PAXIP1, PCYT2, PDGFRA, PDZRN3, PFKM,
PFN2, PICALM, PKM, PKP4, PLAT, PLD3, PMM1, POLG2, POLR2I, PPFIA4, PPP3CA, PRG2, PRKCZ, PRKDC, PRSS8, PSRC1, PTGS2, PTP4A3, PUS7, PYGL, RAMP1, RBL2, RBP1, REC8, RERE,
RRS1, RTN3, SCD, SCGB2A1, SCN1B, SCUBE2, SELENOP, SEMA3C, SERPINA5, SF3B3, SFRP1, SGK1, SH3GLB2, SIDT2, SLC20A1, SLC29A1, SLC29A2, SLC37A4, SLC46A3, SLC7A8, SLPI, SMARCA2, SMC1A, SMG7, SMTN,
SOCS1, SORD, SORT1, SOX9, SPARCL1, SPTSSA, ST6GALNAC2, STC1, STC2, STK39, SUPT16H, SVIL, SYNE1, SYNJ2, TBC1D16, TBC1D4, TCL1A, TFF1, TFF3, TFPI2, TGFB1, TGFBR2, TLN1, TM4SF1, TM7SF2,
TMEM97, TNIP1, TNK2, TNXB, TOP2A, TPSAB1, TRIB2, TSC2, TSPAN4, TTN, TUBA4A, TULP4, UBE2C, UCP2, UPF1, WFDC2, WLS, ZBTB18, ZCCHC24

Down-regulated or lower (244):
ANOS1, ADAT1, IFI44, PHACTR4, RGCC, FGFBP1, MDFIC, TCEAL9, NMI, GSTO1, MT1M, SLC2A5, ANXA10, SLC12A2, DCUN1D1, CCNC, MT1HL1, COX7A2, ADGRG6, MSR1, EIF3H, PFDN5, ADRB2, GABRP, DHRS3,
MEOX2, ANXA1, ITGBL1, COX16, WASHC4, RSL1D1, ENTPD1, TRAF3IP2, CDH19, TAF9B, CYP1B1, SNAPC1, BCAT1, LPL, BIRC2, SELL, UQCRH, PRKCQ, DCSTAMP, GTPBP8, SNAP25, PRDX1, REL, STAT3, LITAF,
CD1A, GPR19, CYB5R2, NEBL, CDO1, GPC4, SERPINB9, USP7, GPM6B, LPAR6, MT1F, LSM1, PLEKHA1, BTG3, SPP1, GOLT1B, CGRRF1, RGS10, SDC1, HOPX, TRPS1, PTX3, CDC42, SRC, DAZAP2,
BMP4, ABCA6, U2AF1, TMEM255A, KLF6, DNTT, PLIN3, CREB1, ATP5F1C, RBM34, MED6, CEP57, APOC2, MRPL13, MT2A, AQP1, MOB3B, THBD, ERH, COMMD8, TEK, COX7C, CA2, THBS2, TREM2,
KDM5D, SPINK1, ZIC1, IFITM1, NPY, LZTFL1, ISG15, CPA3, TIGAR, CRYBG1, TRAPPC3, ATF3, MTUS1, AVPI1, NAT1, LAPTM5, OGFOD1, S100A8, SLC16A1, PPP2R2B, MMP12, IL1RN, EIF4A1, HSPA1A, NRIP3,
SDC2, GAS1, DLST, SHB, CYCS, BPGM, AP3S1, ADH1B, LEPROT, SMAD1, FGF2, AQP9, BTG1, OASL, TARP, MCTP1, TBC1D15, ERGIC2, PAPSS2, OLR1, BTF3, HSPA13, BCHE, DOCK4, CXCL5,
CAMK2N1, PLP1, PYROXD1, DDX3Y, COX7B, EIF3I, IL15, CFAP20, TOX, EIF5A, IFIT5, ALOX5AP, CXCL2, SLC25A3, F12, DENND1B, VAMP8, USP18, IFI16, CD9, P2RX5, NSA2, TXNDC9, MOXD1, SERPINA3,
HNMT, TRAM1, ERAP1, TUBB2A, TM4SF4, IFI27, CD93, HERC5, KCNJ2, CD40, CTSK, ARHGDIB, NCF2, LY6D, STAT4, TF, PRKCH, FABP7, ERG, PLAC8, MT1G, VNN1, CTSE, CD53, NPR3,
ABCG2, HSD11B1, GC, FABP4, CREM, THAP1, IFNGR1, IFI44L, CARMIL1, MMP13, PSMD10, IER3IP1, SPRR3, TAC1, TMEM45A, ABHD17B, CEACAM7, HLA-DQA1, IL18, GATM, ACTB, LRRN3, ICAM2, SPINK5, SEC61B,
LAMP3, CYP27B1, NNAT, PDE4B, XPO7, MT1H, MT1E, ADA, PLEK2, FAR2, ASPN, ATP5MG, ABCB1, HPGD, OAS2, PIK3C2B, ZFP36L2, DNAJB9, PABPC3
